# Hydroxyfasudil_SW 900

Organism: Homo sapiens
Source: Harmonizome dataset Tahoe Therapeutics Tahoe 100M Perturbation Atlas
Set type: drug perturbation
Association: gene-drug perturbation associations by differential expression of gene following drug perturbation
Measurement: gene expression by RNA-seq

Hydroxyfasudil perturbation in SW 900 cell line (Tahoe Therapeutics)

Increased expression (100):
- HSP90AA1 (heat shock protein 90 alpha family class A member 1)
- FTH1 (ferritin heavy chain 1)
- HSP90AB1 (heat shock protein 90 alpha family class B member 1)
- AKAP12 (A-kinase anchoring protein 12)
- PTGS2 (prostaglandin-endoperoxide synthase 2)
- ATP2B1 (ATPase plasma membrane Ca2+ transporting 1)
- FNDC3B (fibronectin type III domain containing 3B)
- PLOD2 (procollagen-lysine,2-oxoglutarate 5-dioxygenase 2)
- FTL (ferritin light chain)
- HSPD1 (heat shock protein family D (Hsp60) member 1)
- GBE1 (1,4-alpha-glucan branching enzyme 1)
- P4HA1 (prolyl 4-hydroxylase subunit alpha 1)
- NPM1 (nucleophosmin 1)
- LOC102724023 (glutamine amidotransferase class 1 domain containing 3B)
- TPR (translocated promoter region, nuclear basket protein)
- FAM13A (family with sequence similarity 13 member A)
- HILPDA (hypoxia inducible lipid droplet associated)
- CXCL8 (C-X-C motif chemokine ligand 8)
- IFI27 (interferon alpha inducible protein 27)
- MBNL1 (muscleblind like splicing regulator 1)
- ENO1 (enolase 1)
- CD109 (CD109 molecule)
- PABPC1 (poly(A) binding protein cytoplasmic 1)
- MRPS6 (mitochondrial ribosomal protein S6)
- ZFP36L1 (ZFP36 like 1 zinc finger CCCH-type)
- UBC (ubiquitin C)
- HERC4 (HECT and RLD domain containing E3 ubiquitin protein ligase 4)
- PTMA (prothymosin alpha)
- RFX2 (regulatory factor X2)
- FAT1 (FAT atypical cadherin 1)
- PRRC2C (proline rich coiled-coil 2C)
- ZSWIM6 (zinc finger SWIM-type containing 6)
- HSPA8 (heat shock protein family A (Hsp70) member 8)
- DSTN (destrin, actin depolymerizing factor)
- MMAB (metabolism of cobalamin associated B)
- TOP1 (DNA topoisomerase I)
- HSPH1 (heat shock protein family H (Hsp110) member 1)
- SFTPA2 (surfactant protein A2)
- ITGA1 (integrin subunit alpha 1)
- SIK3 (SIK family kinase 3)
- ANKRD28 (ankyrin repeat domain 28)
- HIVEP2 (HIVEP zinc finger 2)
- NAMPT (nicotinamide phosphoribosyltransferase)
- HIPK2 (homeodomain interacting protein kinase 2)
- RB1CC1 (RB1 inducible coiled-coil 1)
- RND3 (Rho family GTPase 3)
- NR3C1 (nuclear receptor subfamily 3 group C member 1)
- KMT2C (lysine methyltransferase 2C)
- TBC1D8 (TBC1 domain family member 8)
- CRIM1 (cysteine rich transmembrane BMP regulator 1)
- PPP1CB (protein phosphatase 1 catalytic subunit beta)
- GPBP1 (GC-rich promoter binding protein 1)
- MAPKAPK2 (MAPK activated protein kinase 2)
- ARIH1 (ariadne RBR E3 ubiquitin protein ligase 1)
- RNF145 (ring finger protein 145)
- MAP1B (microtubule associated protein 1B)
- HSPA1A (heat shock protein family A (Hsp70) member 1A)
- BZW1 (basic leucine zipper and W2 domains 1)
- TPM3 (tropomyosin 3)
- SUCO (SUN domain containing ossification factor)
- ZC3H11A (zinc finger CCCH-type containing 11A)
- KMT2E (lysine methyltransferase 2E (inactive))
- EIF3A (eukaryotic translation initiation factor 3 subunit A)
- ESYT2 (extended synaptotagmin 2)
- BCLAF1 (BCL2 associated transcription factor 1)
- SRRM2 (serine/arginine repetitive matrix 2)
- DOCK5 (dedicator of cytokinesis 5)
- PDIA3 (protein disulfide isomerase family A member 3)
- MYO1B (myosin IB)
- MGAT5 (alpha-1,6-mannosylglycoprotein 6-beta-N-acetylglucosaminyltransferase)
- FOSB (FosB proto-oncogene, AP-1 transcription factor subunit)
- AGPAT4 (1-acylglycerol-3-phosphate O-acyltransferase 4)
- UBA6 (ubiquitin like modifier activating enzyme 6)
- AKAP13 (A-kinase anchoring protein 13)
- STC2 (stanniocalcin 2)
- NOTCH2 (notch receptor 2)
- PLIN2 (perilipin 2)
- POTEF (POTE ankyrin domain family member F)
- NFATC2 (nuclear factor of activated T cells 2)
- CTNNB1 (catenin beta 1)
- CHD1 (chromodomain helicase DNA binding protein 1)
- PPIG (peptidylprolyl isomerase G)
- LRRFIP1 (LRR binding FLII interacting protein 1)
- YWHAG (tyrosine 3-monooxygenase/tryptophan 5-monooxygenase activation protein gamma)
- VEGFA (vascular endothelial growth factor A)
- PPFIBP1 (PPFIB scaffold protein 1)
- IL6 (interleukin 6)
- KTN1 (kinectin 1)
- GOLGB1 (golgin B1)
- BNIP3L (BCL2 interacting protein 3 like)
- MGST1 (microsomal glutathione S-transferase 1)
- GOLGA4 (golgin A4)
- BASP1 (brain abundant membrane attached signal protein 1)
- DDX24 (DEAD-box helicase 24)
- PRPF40A (pre-mRNA processing factor 40A)
- ANXA1 (annexin A1)
- ARHGEF12 (Rho guanine nucleotide exchange factor 12)
- LMNA (lamin A/C)
- WBP11 (WW domain binding protein 11)
- UBE2K (ubiquitin conjugating enzyme E2 K)

Decreased expression (100):
- FN1 (fibronectin 1)
- VCL (vinculin)
- NRG1 (neuregulin 1)
- HSPA5 (heat shock protein family A (Hsp70) member 5)
- HMGA2 (high mobility group AT-hook 2)
- HNRNPA2B1 (heterogeneous nuclear ribonucleoprotein A2/B1)
- TPT1 (tumor protein, translationally-controlled 1)
- MT2A (metallothionein 2A)
- TMSB10 (thymosin beta 10)
- ZC3HAV1 (zinc finger CCCH-type containing, antiviral 1)
- NDRG1 (N-myc downstream regulated 1)
- HNRNPH1 (heterogeneous nuclear ribonucleoprotein H1)
- BICD1 (BICD cargo adaptor 1)
- AEBP2 (AE binding protein 2)
- H1-0 (H1.0 linker histone)
- RPLP1 (ribosomal protein lateral stalk subunit P1)
- IER3 (immediate early response 3)
- RPL38 (ribosomal protein L38)
- POLR2A (RNA polymerase II subunit A)
- INTS6 (integrator complex subunit 6)
- SYT1 (synaptotagmin 1)
- OGA (O-GlcNAcase)
- MYH9 (myosin heavy chain 9)
- NCOA7 (nuclear receptor coactivator 7)
- EFNA5 (ephrin A5)
- HPCAL1 (hippocalcin like 1)
- TRIO (trio Rho guanine nucleotide exchange factor)
- AHNAK (AHNAK nucleoprotein)
- SOX5 (SRY-box transcription factor 5)
- DNAH5 (dynein axonemal heavy chain 5)
- ACTG1 (actin gamma 1)
- HIF1A (hypoxia inducible factor 1 subunit alpha)
- DDX5 (DEAD-box helicase 5)
- HNRNPK (heterogeneous nuclear ribonucleoprotein K)
- TENM4 (teneurin transmembrane protein 4)
- RPL35A (ribosomal protein L35a)
- GNAS (GNAS complex locus)
- KCNMA1 (potassium calcium-activated channel subfamily M alpha 1)
- FAM20C (FAM20C golgi associated secretory pathway kinase)
- RPS24 (ribosomal protein S24)
- LRRC23 (leucine rich repeat containing 23)
- RBM39 (RNA binding motif protein 39)
- TAS2R14 (taste 2 receptor member 14)
- FBXO11 (F-box protein 11)
- RPS21 (ribosomal protein S21)
- NT5C2 (5'-nucleotidase, cytosolic II)
- DIAPH3 (diaphanous related formin 3)
- SMYD3 (SET and MYND domain containing 3)
- RPS27A (ribosomal protein S27a)
- RPS20 (ribosomal protein S20)
- GRB10 (growth factor receptor bound protein 10)
- LOC112694756 (uncharaterized LOC112694756)
- SLC16A3 (solute carrier family 16 member 3)
- CYP1B1 (cytochrome P450 family 1 subfamily B member 1)
- IGFBP3 (insulin like growth factor binding protein 3)
- UGDH (UDP-glucose 6-dehydrogenase)
- GOLGA3 (golgin A3)
- ARF1 (ARF GTPase 1)
- RPS19 (ribosomal protein S19)
- RAD51B (RAD51 paralog B)
- TUFT1 (tuftelin 1)
- TTC28 (tetratricopeptide repeat domain 28)
- RCOR1 (REST corepressor 1)
- KDM3A (lysine demethylase 3A)
- ARL6IP1 (ARL6 interacting reticulophagy regulator 1)
- DPYD (dihydropyrimidine dehydrogenase)
- RPS29 (ribosomal protein S29)
- RPL23 (ribosomal protein L23)
- ARMH4 (armadillo like helical domain containing 4)
- TGFA (transforming growth factor alpha)
- MKI67 (marker of proliferation Ki-67)
- FOXO3 (forkhead box O3)
- HP1BP3 (heterochromatin protein 1 binding protein 3)
- ANLN (anillin, actin binding protein)
- MAP4K4 (mitogen-activated protein kinase kinase kinase kinase 4)
- RPLP2 (ribosomal protein lateral stalk subunit P2)
- WDR1 (WD repeat domain 1)
- RTN3 (reticulon 3)
- RABGEF1 (RAB guanine nucleotide exchange factor 1)
- AHNAK2 (AHNAK nucleoprotein 2)
- NSD2 (nuclear receptor binding SET domain protein 2)
- CAVIN1 (caveolae associated protein 1)
- ANXA2 (annexin A2)
- FAM193A (family with sequence similarity 193 member A)
- ASPM (assembly factor for spindle microtubules)
- AP3B1 (adaptor related protein complex 3 subunit beta 1)
- ACTR2 (actin related protein 2)
- HMGB1 (high mobility group box 1)
- LTBP3 (latent transforming growth factor beta binding protein 3)
- P4HA2 (prolyl 4-hydroxylase subunit alpha 2)
- LPP (LIM domain containing preferred translocation partner in lipoma)
- DDX60 (DExD/H-box helicase 60)
- MAPK8 (mitogen-activated protein kinase 8)
- VMP1 (vacuole membrane protein 1)
- TSC22D1 (TSC22 domain family member 1)
- LRMDA (leucine rich melanocyte differentiation associated)
- CLINT1 (clathrin interactor 1)
- HDLBP (high density lipoprotein binding protein)
- LCORL (ligand dependent nuclear receptor corepressor like)
- GNB1 (G protein subunit beta 1)
